Organism: Rattus norvegicus
Source: Enrichr library DrugMatrix
Set type: genes differentially expressed in rat or human cells and tissues after a compound
Resource: https://ntp.niehs.nih.gov/drugmatrix/

Up-regulated or higher (291):
Itih3, Selenow, Minpp1, Serpina10, Htra1, Sar1b, Fgfr2, Papss2, Myh9, CES5, Nqo1, Tgoln2, F5, Cpb2, Cdh17, Rps15, Grpel1, Zfp189, Selenof, Cd74, Lbp, Pttg1ip, Cp, LOC100910973, G3bp2,
C2, Pbld1, Acta2, Timm10, RGD1564906, Sds, Plaat3, Sult1e1, Phb2, Hpn, Fars2, Nme2, Idi1, C17h6orf62-ps1, Pdia5, Sat2, Msmo1, Apcs, Nr0b2, Srd5a1, Sparc, Nr1h3, Aif1, Sec22b, Fbp1,
Cdc50a, Emc3, Slc25a10, Hsd17b6, Rpl39, Jak3, Rps17, Dpp7, P4hb, Tm4sf4, Tgm2, Hspa8, Hp, Gsap, Fmo5, Rarres2, Smim14, Cyp7a1, Rps3a, Sec11c, Eci3, Cpne8, Tnfrsf9, S100a9, Atp1b1,
Hck, C4bpa, Cpt1a, Ifngr1, C1qc, Slc27a2, Tspan12, Tm9sf2, Ppp2ca, Ctsl, Clic2, Rnf139, Pccb, Csrp1, Sc5d, Tyrobp, Aspg, Mtarc2, Glul, Grn, Hnrnpk, Slc22a7, Atp6v1c1, Cd302, Sertad1,
Snw1, Plac8, Serpina11, Baat, Lmbrd1, Retreg1, Cd63, Col18a1, Bri3, Lcat, Prxl2b, Mat1a, Txnip, Acadvl, Rab17, Orm1, Pfdn5, Pon1, Itih4, Pck1, Degs1, Akr1d1, Stat3, Ube2l6, Tmed7,
Pah, Lrp1, Pitpnb, Lurap1l, Cnot8, Mpc1, Kmo, Ostf1, Rab11a, Rapgef5, Sub1, Tbca, Cdo1, Tsc22d1, UGT1A6, Ntmt1, Il6r, Acox2, Sdf2l1, RGD1565889, Isyna1, Ctla2a, Cstb, RT1-Da, Amacr,
Pnp, Klf9, Clu, C1qb, Smpd1, Plg, A2m, Dpyd, Uso1, Ccl6, Txn1, Slc38a2, Rnd2, Zfp354a, Pcsk6, Klkb1, Clk4, Lrpap1, Cpn1, Cyb5b, Nudt4, Enc1, Lcn2, Cebpd, Eef2,
Serpina3n, Pla1a, Ube2b, Abhd2, Ccl11, Txndc12, C3, Ttn, Serping1, Wbp1l, Akr1c14, Hmox1, Srsf5, Snx5, Serpind1, Hmgcr, HSD3B, Slpi, Upb1, Rcl1, Masp2, F10, Nupr1, Cyp1a2, Gda,
Puf60, Gtf2b, Dcn, Tmem176a, Sdcbp, Mogs, Clec4a3, Cfi, Gnmt, Ebp, Urah, Stap2, Cdv3l1, Lyz2, Bsg, C1s, Prkar2a, Ece1, C1qa, Lgals3, Mvk, Marchf6, Psmb9, Serp1, Cd36,
Adamts1, S100a4, Scp2, Nrbp2, Gys2, Pigr, Gc, Erp29, Wfdc2, Eif5, Vim, Herpud1, Aldh3a2, Abca8a, Cnp, Cyp51, Ube2g2, Fth1, Npc2, Asgr1, Babam2, C13h1orf115, Mgat4b, Cxcl1, Tat,
Abcb11, Lamp1, Gne, Eef1b2, Ahcy, Acsl4, Nudt21, C4bpb, Pigu, Slc25a25, Tnfrsf1a, Msrb1, Vtn, Fgb, Nr1i2, Polg2, Serpina7, Scarb1, Slc38a3, Lyve1, Gmfg, Pkp2, Mfsd2a, Selenop, Lgals3bp,
Pnpla2, Rnaset2, Furin, Gpnmb, Sod2, C9, Psmb10, Ctss, Pcolce, Pxmp4, Unc93b1, Cox7a2l, Igfbp2, Stk10, Iah1, Nherf1

Down-regulated or lower (309):
Akr7a3, Psma1, Ldhal1, Hspe1, Mdh2, Cyp2f4, Fabp1, Tent2, Pon2, Id3, Rps20, Rnls, Rpsa, Tmem205, Ankrd13c, Chpt1, Sdhd, Rbp1, Maob, Macrod1, Stac3, Ndufb10, Pgam1, Uqcrh, Nlgn2,
Pnrc1, Kcna2, Cideb, Rpl23, LOC302085, Gjb1, Cops9, Acads, Spp2, Atp5mc3, Mrpl41, Acaa1b, Faap24, As3mt, Prodh2, Cyp2c6, Ppp4r3a, Canx, Pgk1, Pgrmc1, Adora3, Ndufb5, Capn15, Stmn1, Adi1,
Stard10, Ndufs7, Rpl29, Cept1, Hao2, Atp5f1d, RGD1309362, Zfp36l1, Otc, Gamt, Bola1, Atp5mf, Snrnp25, Park7, Adhfe1, Rps11, Fbxo9, Cyp2c11, Alb, Nt5e, Me1, Tsku, Lamp2, Ptgr1, Acly,
Isca2, Rpl6, Swi5, Avpr1a, Bckdhb, Pgap6, Mst1, Tubb4b, Nr1h4, Notch2, Lactb2, Pecr, Sult2a1, Aadat, Katnbl1, Gbe1, Eef1g, Btf3, Csad, Lypla2, Rpl10, Rrp7a, C1qbp, Dio1, Gsta2,
Cxcl12, Lipc, Amfr, Pxmp2, Uqcrc2, Dpys, Gnpnat1, Selenbp1, Vkorc1, Dnase1l3, Perp, Abcb6, Abat, Glod5, Cox5a, Cyp3a23-3a1, Ppp1r3c, Pabir1, Mrpl10, Fetub, Azgp1, Lage3, Nipsnap1, Snrnp27, Calm3,
Mrps25, Psmc2, Clpx, Napa, Ces1c, Nfib, Mgat3, Glyatl2, Dusp7, LOC100125365, Timm23, Nfe2l2, Apoc1, Pemt, Sod1, Ndufs2, Pebp1, Rcbtb2, Lias, Comt, Gstt3, Slc25a30, RGD1565157, Shmt2, Ssna1,
Cmbl, Mrps5, Vdac3, Atp5f1a, Gclc, Cope, Rnase4, Atp5mc1, Rps19, Cdk1, Ugt2b15, Cyp4f6, Ibsp, Apoa5, Ybx3, Cth, Psma4, Aldh6a1, Ndufb7, Ugp2, Serpina3c, Rab5if, Cela1, Mlycd, Gucy1b2,
Micos10, Apoa1, Aox1, Clta, Scn4a, Selenoi, Adh1c, Suclg1, Ghdc, Slc25a3, Etfb, Use1, Acaa2, Cyp2a2, Cyp2e1, Esd, Acat1, Ran, Ldha, Tpt1, Mrpl18, Cycs, Ndufa10l1, Fmo1, Vps51,
Gchfr, Fads1, Cdc42, Adipor2, Banf1, Ddc, Ca3, Urod, Mrpl15, Rps8, Psmc5, Znrf1, Gstm1, Gsta3, Ang, Cdip1, Ndufa3, Cisd1, Immt, Apoe, Smad5, Hsd17b10, Cxxc5, Hrg, Prdx1, Psmg1,
Id2, Nme3, Bkgd, Slc10a1, Kank1, Crot, Tacr1, Ndufb11, Taldo1, Cavin3, Auh, Asic3, Mpst, Spcs3, Gclm, Ephx1, Cyb5a, Slc22a1, Rdh16, Popdc2, Slc39a4, Nrep, Sdhb, Psmc1, Arhgef19,
Gk, Rpl32, Slc25a20, Fabp7, Dpp4, Tfrc, Cd14, Psmd2, Slco2b1, Mxd4, Decr1, Ndufa5, Kynu, Mrps16, Creg1, Inhbe, Akr1a1, Fam162a, Fads2, Ehhadh, Ppa1, Khk, Gckr, Tln2, Insig2,
Dhrs1, Pyroxd2, Fahd2a, Hmga2, Nptxr, Ndufv2, Acadl, Aadac, Atp5po, Acadm, Atp5pb, Cyp3a18, Rps6, Adtrp, Ephx2, G0s2, Psma5, Pts, Gars1, Hadh, Mif, G6pc1, Fcna, Retsat, Atp5f1c,
Osgin1, Grhpr, Prph, Pklr, Nudt7, Lman1, Ces1e, Manf

Set: Nystatin-134 mg/kg in Corn Oil-Rat-Liver-3d
